Set: PTPRA
Species: Homo sapiens
Database: Harmonizome dataset CM4AI KOLF21J CRISPRi Gene Perturbation Atlas
Description: protein tyrosine phosphatase, receptor type, A. The protein encoded by this gene is a member of the protein tyrosine phosphatase (PTP) family. PTPs are known to be signaling molecules that regulate a variety of cellular processes including cell growth, differentiation, mitotic cycle, and oncogenic transformation. This PTP contains an extracellular domain, a single transmembrane segment and two tandem intracytoplasmic catalytic domains, and thus represents a receptor-type PTP. This PTP has been shown to dephosphorylate and activate Src family tyrosine kinases, and is implicated in the regulation of integrin signaling, cell adhesion and proliferation. Three alternatively spliced variants of this gene, which encode two distinct isoforms, have been reported. [provided by RefSeq, Jul 2008] (NCBI Entrez Gene Database, 5786)
Set type: gene perturbation
Association: gene-gene perturbation associations by differential expression of gene A following perturbation of gene B
Measurement: gene expression by RNA-seq

Increased expression (268):
ARL5C, MS4A4A, GPR52, SCN2B, TMEM176B, TNFRSF6B, MUC1, OR2A42, PDCD2L, HGD, HES3, APLN, VSTM2A, FAM167B, MEGF9, HTR6, MTNR1B, CAPN11, ACTL8, LIPC, ATP13A4, PVRIG, P2RY6, XPNPEP2, SIX2,
SIX1, HMGCLL1, MYBPHL, OR2AG1, GJB3, GJB1, S100A1, NMNAT1, CRYGC, CRYGB, ZAP70, TMC8, SPHK1, ATP1A4, OR6J1, TPRX1, BTBD10, SMCO3, KCNE4, RGPD1, GMFG, PAX5, TYRP1, FOLR3, GABRA1,
MID2, ARHGEF15, UNC45B, PTGFR, THRSP, CXCL1, SFTPB, OXTR, GRM6, SPMIP8, ANGPTL8, OTOA, GBP4, GPX6, GPX2, BNC1, DUSP9, SPRR2G, FOXN4, TAF9B, MUSTN1, C1QTNF9B, FYB1, CCN3, CLBA1,
CIMAP1D, H2BK1, C17orf113, CFAP97D2, H4C12, OR52P1, H2AC19, CFAP107, TENT5D, CFAP206, ITPRID1, JAML, TMPRSS7, PAPOLB, BDKRB1, MC1R, PPP2R1A, SETDB2, GGACT, CBLN3, FCGR2A, THPO, PYDC1, PTGDR2, LRTM3,
C5orf58, TFPI, TBX6, SBSN, CNTFR, ZNF441, UGT2B4, F5, ABCA8, PRDM6, MLANA, GPR132, SHC4, FRK, FGFBP1, STARD3, PGA3, AUNIP, PCDHGB2, KLF1, CALHM1, SLC52A1, SPINK9, CAGE1, C22orf42,
C2CD4D, ALOXE3, SERPINA6, VWA3A, LYL1, IL19, PPP1R14D, LRRIQ3, AUTS2, LRRC43, TMEM132E, TSNAXIP1, ABCG8, ARHGAP20, RNF112, POU6F1, LRTM2, CERS1, YEATS2, KRT222, CPSF4L, NANOGNB, PATE4, KLK14, PRDM9,
PRH2, TMEM31, LHX5, SEL1L2, MYADML2, NMBR, SERPINB8, OTP, ARHGAP40, CNR2, SMPD1, ZPBP, GJC2, PDCD1LG2, SCNN1B, TEX12, SST, NR5A1, SVOP, SAMD7, CALR3, SLCO2B1, ITGA10, LY96, RIPPLY2,
CRYBA1, SLC17A8, RASL11A, DLEC1, LRRC32, CLCNKB, PAPPA, CMPK2, TMPRSS13, SP100, PPP1R3A, ANGPTL3, GPRC5A, TBC1D26, ROM1, PXT1, CHRM4, C10orf90, RGPD5, GALNT15, NAT16, TGM4, PADI1, CHAT, MLC1,
FOXG1, VWC2L, IER5L, PASD1, ZC3H11B, GHRH, CSPG4, ICAM2, PLEKHS1, GNG8, PLA2G4E, RASGRF1, KIF1A, ASCL5, OR1B1, ASCL3, PRSS51, TMEM187, SCN11A, TSHZ1, NLRC3, DMKN, BMPR1B, SEC16A, ZNHIT1,
CDON, GYG2, PLEKHO2, PRRG2, SNPH, FMO3, FOXD1, MACF1, GLRX5, OSGIN2, CEP19, DNAH8, SLIT1, GPCPD1, DNAJA4, STK17A, SLC16A10, MCUR1, TRPT1, SLC25A10, GALR1, APBB2, SPRED1, SERTAD1, PPP1R15B,
TMEM181, SP110, EEIG2, STRIP1, KDM1B, BACE1, TMA7, PPP1R10, NSUN2, ACTR6, LRRC39, ASB18, ZKSCAN1, SDHAF4, SAMD1, WDR3, EHD2, SQSTM1

Decreased expression (121):
AGBL1, CFLAR, ADH6, CYP26A1, LONRF2, TNFAIP8, ADAMTSL2, SLC5A11, RSPO3, ASNS, NFIX, SLC34A2, RBM8A, PNMA3, SLC25A25, IFI27, RRM2B, SDC1, MYO9B, ASPM, HGF, MYRF, TMEM190, GOLGA6L10, NIBAN3,
NSG2, GARIN2, CCNP, DYNLT5, H3C13, RBMS3, MYT1, CDH9, CD4, BTN3A1, GDA, OR1F1, PTPRA, SPMIP10, REC114, NPIPA6, ARGFX, LY6G5C, TAF5, ARL9, ZNF331, PCDHA13, CGRRF1, ARHGAP25, NFKB2,
DGCR6, GABRB1, SPHKAP, MOG, S100Z, SULT1C4, PCDH20, MZB1, PLA2G2C, IFIH1, MAMDC2, FHIP2B, PSAP, ADRA2C, SMIM15, CSTF2T, PPIA, CPLANE1, LRATD2, CIDEB, TPH2, HRC, BORCS6, PCDH17, SERPIND1,
PLEKHG6, EPC1, TMEM65, OTX2, DSEL, PPP2R1B, RTN1, ERG28, TARS3, EXOSC9, CRABP1, DPYSL4, DPCD, P3H2, CAMK2G, ACMSD, FAM161A, NDUFB7, HDGFL2, SREBF2, DGKB, CXCL17, UBE4A, MPZ, GALT,
PIK3AP1, COG4, PET100, PISD, UCHL3, MRPL18, RBM38, SLC29A3, GRK4, SRRM1, JAM2, SLC35A5, PCNA, SLC35D2, NLGN3, DSCAML1, CDK5, KNDC1, SENP5, RFNG, SLC2A9
